CPC012 VCAP 24H-BRD-K00486725-10.0
Homo sapiens, Enrichr library LINCS L1000 Chem Pert

Set type: genes differentially expressed after treatment with a drug or compound
Resource: https://clue.io/

Up-regulated or higher (33):
- DPT (dermatopontin)
- SNU13 (small nuclear ribonucleoprotein 13)
- RNASEH2A (ribonuclease H2 subunit A)
- BEX4 (brain expressed X-linked 4)
- ACKR4 (atypical chemokine receptor 4)
- MNAT1 (MNAT1 component of CDK activating kinase)
- RPL18 (ribosomal protein L18)
- SLC38A6 (solute carrier family 38 member 6)
- CGGBP1 (CGG triplet repeat binding protein 1)
- RBM15B (RNA binding motif protein 15B)
- C1orf35 (chromosome 1 open reading frame 35)
- NR3C1 (nuclear receptor subfamily 3 group C member 1)
- GREM1 (gremlin 1, DAN family BMP antagonist)
- PDE4DIP (phosphodiesterase 4D interacting protein)
- RFPL2 (ret finger protein like 2)
- ADH5 (alcohol dehydrogenase 5 (class III), chi polypeptide)
- TAF1D (TATA-box binding protein associated factor, RNA polymerase I subunit D)
- SRPK3 (SRSF protein kinase 3)
- EPS15 (epidermal growth factor receptor pathway substrate 15)
- ASRGL1 (asparaginase and isoaspartyl peptidase 1)
- CLEC11A (C-type lectin domain containing 11A)
- ZNF79 (zinc finger protein 79)
- PPP2R5D (protein phosphatase 2 regulatory subunit B'delta)
- EHD2 (EH domain containing 2)
- SNCA (synuclein alpha)
- PLXNA1 (plexin A1)
- CDKN2D (cyclin dependent kinase inhibitor 2D)
- CMAS (cytidine monophosphate N-acetylneuraminic acid synthetase)
- RERE (arginine-glutamic acid dipeptide repeats)
- SLC30A10 (solute carrier family 30 member 10)
- ATP2B1 (ATPase plasma membrane Ca2+ transporting 1)
- ZNF839 (zinc finger protein 839)
- SLC3A2 (solute carrier family 3 member 2)

Down-regulated or lower (30):
- DAXX (death domain associated protein)
- CACNA1I (calcium voltage-gated channel subunit alpha1 I)
- FOLH1 (folate hydrolase 1)
- C8A (complement C8 alpha chain)
- GPX7 (glutathione peroxidase 7)
- FGFR2 (fibroblast growth factor receptor 2)
- ITGB5 (integrin subunit beta 5)
- PAK6 (p21 (RAC1) activated kinase 6)
- TIMM17B (translocase of inner mitochondrial membrane 17B)
- EED (embryonic ectoderm development)
- ELMO1 (engulfment and cell motility 1)
- LSR (lipolysis stimulated lipoprotein receptor)
- FERMT2 (FERM domain containing kindlin 2)
- OXCT1 (3-oxoacid CoA-transferase 1)
- DUSP3 (dual specificity phosphatase 3)
- ANKRD36BP2 (ankyrin repeat domain 36B pseudogene 2)
- KIFBP (kinesin family binding protein)
- IMPG1 (interphotoreceptor matrix proteoglycan 1)
- EGFL6 (EGF like domain multiple 6)
- COL5A1 (collagen type V alpha 1 chain)
- CHIC2 (cysteine rich hydrophobic domain 2)
- PSME2 (proteasome activator subunit 2)
- APAF1 (apoptotic peptidase activating factor 1)
- GFI1B (growth factor independent 1B transcriptional repressor)
- FZD1 (frizzled class receptor 1)
- SATB1 (SATB homeobox 1)
- ZNF83 (zinc finger protein 83)
- MYL9 (myosin light chain 9)
- CCZ1 (CCZ1 vacuolar protein trafficking and biogenesis associated)
- IQGAP1 (IQ motif containing GTPase activating protein 1)
